Organism: Homo sapiens
Source: Harmonizome dataset LINCS L1000 CMAP Signatures of Differentially Expressed Genes for Small Molecules
Set type: small molecule perturbation
Association: gene-small molecule associations by differential expression of gene following small molecule perturbation
Measurement: gene expression by L1000 assay

Increased expression (73):
1060P11.3, ABAT, AIM2, AKAP12, ANXA3, AREG, ATF3, ATP1B1, BMP2, BTG2, BTG3, C5AR1, CAPN2, CASP10, CAV2, CD9, CDKN1B, CHIC2, DDR1, DNTT, EGR1, EGR3, EIF5A, EREG, EZR,
F2RL1, FOSL1, FOSL2, GBP1, GBP2, HBEGF, HSPA6, ICAM1, IER3, IFNAR1, IKZF1, JUN, KLF6, KLF7, KLK5, KRT6B, LIF, MAFF, MCL1, MYO15B, NAMPT, NR4A1, PALLD, PGGHG, PRR7,
PTX3, PYGB, RHOB, RHOC, SCGB1D2, SCGB2A1, SELENOP, SERPINE1, SFN, SLC2A5, SLC67A1, SOX4, SOX9, STX3, THBS1, TNFRSF12A, TNFSF10, TPP1, TRIB1, TUBB2A, TUBB2B, WT1, ZFP36

Decreased expression (58):
AHR AMIGO2 ANP32E ARL6IP1 ARL6IP5 AURKA BAMBI BASP1 BEX1 BRCA1 CCL19 CDC20 CEBPA CIAPIN1 CLU CPS1 CYP1B1 DEPTOR FRZB G3BP1 GOLGA8A GOLGA8H GSTM3 HACD2 HOXC10
HOXC6 IFI44L IGFBP7 ITM2A LAMP5 LEPR LMO2 LSM5 LXN MAF MAN1A1 MDFIC MMP9 MYBL1 MYCBP2 NID2 NRIP1 PEBP1 PLAC8 PLK1 PLXNC1 PPIH PTP4A2 PTTG1 SCML1
SFPQ SPINK1 STOM TBC1D4 TMEM97 TRAM1 TSPYL5 ZNF318

Gene list: BRD-K65242613_-666_HEPG2_6.0_h_10.0_um
